Gene set: P53 Metabolism Regulating Pgc-1Α GSE109373 1
Species: Homo sapiens
Database: Enrichr library RNAseq Automatic GEO Signatures Human
Study: GSE109373
Set type: genes differentially expressed between conditions of a GEO RNA-seq study

Up-regulated or higher (250):
CCSAP, TBC1D5, RHOJ, COQ10A, CCDC9B, ZNF385A, NRP1, MBNL1, RP11-367E12.4, RP11-313P13.4, ANK1, METTL25B, NDUFAF4, GPAT3, IL7, LHX2, CMTM8, RPS24P8, CTD-2369P2.10, GNS, SLC2A5, NTRK3, CEP170, HSD17B11, TMEM14A,
CTSC, RNF19A, IQGAP1, THSD7A, SOX9, GALNT7, HHEX, CAT, ACBD5, PMEPA1, KIF23, CNIH3, AFTPH, GAS2L1, C2CD5, TMEM191C, ERGIC1, MAP2, L3MBTL1, SLC25A43, ARHGEF39, NBPF10, FBXL5, GABRA4, MYO18A,
ELOVL6, HEATR3, RHBDF1, SSR4P1, NGLY1, ERCC6L2, HAUS1, FMNL1, HORMAD1, SPIN4, RAB2B, EML2, DKK1, BTBD1, TBC1D8, TMEM200A, PMS2, EDEM1, FBXO27, MTARC1, CFAP157, SRGAP2, ARL6IP6, MARCHF7, PTK2,
KIF5A, ZNF146, GTF3C1, DBNDD1, GOLT1B, SMARCAD1, ATL2, IPO8, SLC35F2, BICRA, TLR3, WLS, WNT3, ETAA1, CUEDC1, BTN2A1, H2AC6, B3GALT4, KANSL1L, CAPRIN2, FRMD5, IPMK, ZUP1, DHX29, USP12,
TRIM45, PTER, ZNF112, VEGFA, RALGAPA1, TAF1C, KICS2, ZNF875, PALB2, PAPSS1, SETD9, KCTD9, NLGN2, FAR2P2, HOXB5, PLPP3, TTK, MCFD2, TMEM209, ZBTB38, CDKN1B, MANEA, EIF2AK3, RXYLT1, CUL9,
PDGFC, VEZF1, RP1-34B20.21, ALCAM, SCN1A, SESN1, HIF1A, TTC13, SHPRH, ZNF761, RBMS3, ZNF496, IL1R1, ESYT2, LYPD4, MMP16, CD37, NUP54, MNAT1, IPO11, EDEM3, ARL6IP5, PON2, ADD3, WWP1,
TMEM63B, ZFP1, TWIST2, ASNSD1, SEMA3C, SNAP25, SMN1, FUT8, COL13A1, VLDLR, AP000769.1, RGS17, TSPYL4, AHR, TFR2, KATNBL1, KMT5A, MARVELD2, CASK, GGH, IFI27, KBTBD7, ITGA3, OXR1, TET2,
HERC6, ZNF415, SLC7A6OS, RIPK1, LTBP1, LPAR3, VMP1, GPR180, SFRP1, FHL2, CEP192, CLBA1, LRRC46, SP1, MUC15, TRPM8, FNBP1L, BCL9L, BNIP1, SNX30, ST3GAL5, ORC3, AC009967.3, GATA3, SMIM30,
RPL23AP31, ECI2, ANKRD31, TSC22D1, THAP6, ST7L, RGPD5, RIPOR1, DLG1, PRKDC, ZNF569, SPAG4, B3GALT5, ATP13A3, CHM, ATP11B, ATP6V1G1, COX7B2, USPL1, CYP20A1, SYCP2, MRPL33, FAM218A, ABCA1, MTERF3,
POLI, UBE2Z, PTHLH, ZDHHC5, APLP1, CCDC144BP, SLC20A1, SKIC3, SLC35F5, USP32, MMP14, ZCCHC14, TVP23B, ITPRID2, IRF3, ZNF273, RARG, EDNRA, PSD3, ANKRD36, NAPEPLD, ARHGEF6, TTC39B, MUC4, TMEM67

Down-regulated or lower (250):
CKB LRRC2 GNB1L ARL6IP4 HIC2 NCAPH2 ABCB8 USF2 ZRSR2 TMEM259 PLEKHO1 TMEM175 AIP UCK1 GIT1 PFKL TMA16 ARMC6 ASMTL CHMP1A PMCHL1 EMD INAFM1 CLUH MTURN
DPM3 RPS15 MPST CTC-479C5.12 ING4 LGALS8 CCR10 CDT1 AP2S1 SNRPD1 FAM156B KIAA1210 HELZ2 SUN2 GOLPH3L C1orf74 LOC102724594 USP20 POC1A PCNX3 TMEM11 CDK5 CTSD ARFGAP1 COPS3
PLEC NME3 NKX6-1 PLEKHJ1 NDUFA11 NPM1 ATG4D PLXNB2 BRD3 PLEKHM2 BCCIP GNG7 UBXN6 KITLG KIAA1217 SACK1G ARHGDIA DVL1 TMEM205 CBARP HRAS SLX9 DPYSL3 SNX8 EIF3K
RABAC1 NDUFV1 HGS MICOS13 GAGE12E C1orf35 PQBP1 TMOD1 CD81 CLEC17A RPL18 PMPCA SCRIB SLC4A11 SEPTIN9 TAOK2 RAE1 EID2 TOMM40 KRI1 EXOSC4 SSNA1 CCDC107 NBL1 SAC3D1
RPS19 DNPH1 PLD3 TAF11 GATD1 RFTN1 GID8 RCE1 SLC4A2 PEA15 ZFTRAF1 CCT7 LAMTOR4 MPHOSPH6 NTMT1 EIF5A SKIC2 TSPAN4 COMMD4 RBM33 FSCN3 YIF1A ALKBH7 EVL R3HCC1
CTC-260F20.3 OSGIN1 DGCR6L C19orf33 FZD2 CLTB PIN1 PRPF31 EMC3-AS1 CENPB ATP5F1D ZNF3 VPS33A LMAN2 CIDEB ZP3 MAN1B1 RPS23 MGLL PSMB1 CTD-2206N4.4 SKA2 CD320 VMA21 MAPKAPK2
RHBDD3 MTFR1L MZT2B TSPO ARG2 ISG15 CDK2 TOMM34 TSSC4 POLD1 TCOF1 NHP2 SPOUT1 UBAC2 PPP6R1 ACOT9 USP19 C12orf57 NDUFB7 GPAA1 PPP1CA NFATC4 TUBA1C FBXW9 KIF22
ADAM11 CHTF18 PROSER2 CROCC WBP1L AP5B1 SPPL2B CHLSN QTGAL CHCHD6 MAST1 GUK1 CD151 NAA10 FAM110D ZNF593 MAX RAPGEF3 DHX30 MED22 NUBP2 MLST8 FAU KIFC3 OXLD1
EIF6 LY6E MOB2 NELFB EEF1D NOC4L PLPPR2 TECR TRAF2 ATRIP NRBP1 VPS37C MAPRE3 SMPD2 FAM174C CCDC124 EPG5 TUBB6 SIVA1 GOLGA1 ABCA3 APBA3 DPP7 CENPM SLC25A10
ZNHIT1 ARMC5 NFATC1 BACH2 UBTD1 RAD51 SNF8 PWP2 SORBS3 EPB41L1 B4GALT7 TSR3 RABL6 GAK MAZ SF3A1 LTO1 CHAC1 ANXA6 PMFBP1 RHOT2 SCN2B HSF1 ACOX3 ANTKMT
